Set: Mabuprofen
Species: Homo sapiens
Database: Enrichr library LINCS L1000 Chem Pert Consensus Sigs
Set type: genes differentially expressed after treatment with a drug or compound
Resource: https://maayanlab.cloud/sigcom-lincs/#/Download

Up-regulated or higher (246):
ACSL4, ADAM9, ADGRG2, ADH1B, ADIRF, ADK, ADNP, AGTR1, AK1, ALOX5, AMIGO2, ANAPC15, ANGPT1, APOBEC3B, APOBEC3G, AREG, ATAD2, ATF1, ATP2B1, ATP2B2, ATP5MF, ATP5MG, ATP6V1A, AURKB, BAMBI,
BANF1, BASP1, BCL7A, BGN, BID, BMP7, C1QA, CAMK2N1, CBFA2T3, CCL2, CCL8, CCNG2, CCNI, CCR2, CD1E, CD2AP, CD36, CD40, CDA, CDK2AP1, CHEK1, CLEC3B, CLTB, CNIH4, COBLL1,
COL14A1, COMP, COPS3, COXFA4L2, CP, CPB1, CPVL, CRABP1, CRIP2, CSF2RB, CST3, CTSD, CTSH, CXCL9, CYBRD1, DAAM1, DCK, DCLK1, DCPH1, DENND1B, DKK1, DLK1, DLX5, DMAC2L, DNAJC12,
DPYSL2, DSCC1, DSE, E2F2, ECD, ENG, ENPP1, EREG, ESR1, EXT1, FAM171A1, FAM3C, FEZ2, FIS1, FKBP14, FOS, FOXC1, FST, FXYD2, GALNT3, GCNT3, GEMIN6, GLS, GOLT1B, GPRC5A,
GPX3, GSTO1, HMGA2, HPRT1, HSD17B2, HSPG2, HTRA1, ICAM2, ID1, ID2, ID3, IDO1, IGF2BP3, IGFBP1, IGFBP4, IGHMBP2, IREB2, IRS1, ITGAE, ITGBL1, ITIH5, JCHAIN, KAT6B, KCTD12, KDELR3,
KRT7, LAPTM4B, LGALS3BP, LPAR1, LRP8, LSP1, LTF, LXN, LY75, LYZ, MAFB, MALL, MAP2K5, MAP7, MBNL1, MGP, MMP1, MRPL15, MRTFB, MTCL1, MXRA5, MYH10, MYO10, MZB1, NDP,
NEDD9, NFATC3, NOTCH3, NRAS, NVL, ORC1, PAM16, PAPSS2, PEG10, PELI1, PFAS, PFDN4, PHTF2, PKM, PLEKHM1, PMP22, PNP, PON3, POP7, PPA1, PPARG, PPIC, PPP3CB, PRKAR2B, PROCR,
PRPF4, PRSS3, PSMB2, PSTPIP2, PTK2B, PTX3, QSOX1, RAB22A, RAB25, RAB2A, RBBP6, RBM47, RBX1, REEP5, RFC2, RGS10, RGS13, RIF1, RIN2, RND3, RPP38, RPS26, RRS1, S100A11, SCGB1D2,
SCGB2A1, SCGB2A2, SCPEP1, SDC1, SERPINA1, SERPINA5, SERPINB2, SGCB, SGCE, SHCBP1, SIGLEC15, SLC20A1, SLC25A46, SLC35F2, SLC38A1, SLC6A14, SLPI, SNAI2, SOBP, SPC25, SPHK1, SPINT2, SPRED2, SPTAN1, STAB1,
TASOR2, TAX1BP3, TBC1D9, TESC, TFDP2, TFPI2, TIMM22, TM4SF1, TM4SF20, TM4SF4, TMPRSS3, TNFRSF12A, TPBG, TPD52L1, TPM4, UAP1, UBA1, VDR, YWHAE, ZNF518A, ZNHIT1

Down-regulated or lower (249):
A2M ABCB1 ABCG2 ABL1 ABLIM1 ACAA1 ACAA2 ACKR3 ADM AGT ALDH1A3 AMACR AMPD3 ANKRD11 AOPEP AQP3 AQP9 ARMCX2 ATF3 ATF5 BBOX1 BBS1 CAPN3 CBS CCL4
CD320 CD44 CD53 CD81 CDC42EP3 CDH3 CEBPD CEMIP2 CERS6 CFI CHN1 CKB CLDN10 CNN1 CNN3 COCH COL4A5 COL7A1 CPM CRELD2 CTSZ CXCR4 CYB5R2 CYP27A1 CYP2J2
DALRD3 DERA DES DHRS7 DHX40 DIO2 DNAJB2 DNAJB6 DSP DUSP22 DVL3 ECHDC2 EFNA1 EFNB2 ELMO1 ELOVL5 ENGASE ENO2 ENTPD1 EPS8L1 FADS2 FAIM FAM50A FBXW2 FHL1
FILIP1L FOXF1 FOXN3 GAB2 GABARAPL1 GATM GBP2 GLA GLUL GMFG GOLGA8A GPC4 GPM6B GPRASP1 GRB7 GSDMB GSDME HBB HMG20B HSD11B1 HSPA12A HSPA2 IARS2 IFI6 IFITM1
IFITM3 IKBKB ILK IMPA2 IMPDH2 ITGA6 ITPKB KANK2 KCNJ2 KDM3A KDM5A KHDRBS3 KIF1A KLF11 KLF2 KLF7 KLHL24 KLK2 KLK3 LAPTM5 LCP2 LGALS1 LIG1 LONP2 MAGEA3
MAGEA6 MBOAT7 ME3 MEX3D MOXD1 MPDZ MSL1 MSMB MSN MSRA MTMR11 MUC4 MVP MYH11 MYLIP MYO5C NCAM1 NCK1 NDRG1 NES NINL NKX3-1 NPRL2 NRN1 OLFM1
OLR1 PACSIN2 PAGE4 PAMR1 PBX3 PDZD2 PER1 PGGHG PHACTR1 PIK3IP1 PILRB PIP4K2A PIPOX PLAC8 PLAT PLEKHB1 PLIN2 PRF1 PRKCQ PRUNE2 PSMB10 PTCH1 PTPRD R3HDM4 RAB21
RAI14 RARRES1 RASSF1 RBL2 RBM4B RBM8A RBP1 RETREG3 RNF130 RNH1 RPS4Y1 RPS6KA2 RRAGA RSRP1 SAT1 SATB2 SCD SERPINF1 SERPINI1 SH3BP4 SHTN1 SIAH2 SIGIRR SIRT3 SLC25A1
SLC2A3 SLC4A4 SLC67A1 SLC6A8 SLC7A5 SNCA SOD2 SOX11 SPATA20 SPON2 SPP1 ST6GAL1 STAT3 STK10 SYNM TARBP1 TBC1D9B TBX3 TCIRG1 TCTA TDRD7 TGIF1 THSD7A TKT TMCC1
TMEM204 TNFAIP3 TNS1 TPM2 TRIM44 TRPM4 TSKU TUBA4A TUBB2B UBE2S UBE3C UCHL1 VAT1 VLDLR XPO7 ZBTB1 ZFP36 ZNF266 ZNF274 ZNF331 ZNF395 ZNF586 ZNF587 ZSCAN18
